CPC001 HA1E 24H-mibefradil dihydrochloride-10.0
Homo sapiens, Enrichr library LINCS L1000 Chem Pert

Set type: genes differentially expressed after treatment with a drug or compound
Resource: https://clue.io/

Up-regulated or higher (85):
ABL1 ADAM20 AHR AJAP1 ANAPC5 ANXA11 APEH APOE ARHGAP28 ARTN ATP6V0E1 ATXN2L BATF BAX BLCAP CA12 CACYBP CAPG CASP6 CBFA2T2 CCDC144A CCDC22 CDC14B CDH3 CDHR1
CDK2 CDK4 CFAP45 CHMP2B CHRDL1 CIZ1 CLASP2 CLPX CLTA COL1A1 CRISP3 CRK CRY2 CYP2E1 DLGAP1 DLGAP4 DNAJC9 DSG2 DTL ELAVL1 ELP4 ENDOU ENPP1 EP400 EPRS1
ESR1 FAM32A FRS2 G3BP2 GMNN GNB5 GPR12 HLF HLTF HUS1 IFNGR1 IMPG1 JAK3 MAPRE3 MSH6 NAXD NOTCH1 PLS1 PMAIP1 PSEN1 PSMD9 PTK2B PTPRF RPL39L RUVBL1
SCCPDH SPAG4 SPIDR STK10 SYTL2 TAX1BP1 TCTA TMEM258 TRIM13 TRIM2

Down-regulated or lower (42):
- ADCY2 (adenylate cyclase 2)
- ARID5B (AT-rich interaction domain 5B)
- SLC5A6 (solute carrier family 5 member 6)
- EIF4ENIF1 (eukaryotic translation initiation factor 4E nuclear import factor 1)
- CALU (calumenin)
- CHD7 (chromodomain helicase DNA binding protein 7)
- ISL1 (ISL LIM homeobox 1)
- GCG (glucagon)
- KLK13 (kallikrein related peptidase 13)
- HBB (hemoglobin subunit beta)
- BMAL1 (basic helix-loop-helix ARNT like 1)
- DHRS2 (dehydrogenase/reductase 2)
- RASA1 (RAS p21 protein activator 1)
- DOCK6 (dedicator of cytokinesis 6)
- GRN (granulin precursor)
- COL8A1 (collagen type VIII alpha 1 chain)
- APC2 (APC regulator of Wnt signaling pathway 2)
- XBP1 (X-box binding protein 1)
- EIF3M (eukaryotic translation initiation factor 3 subunit M)
- AP1S1 (adaptor related protein complex 1 subunit sigma 1)
- BRD4 (bromodomain containing 4)
- STAMBP (STAM binding protein)
- NFIB (nuclear factor I B)
- AKTIP (AKT interacting protein)
- DNAJC4 (DnaJ heat shock protein family (Hsp40) member C4)
- ATF7IP (activating transcription factor 7 interacting protein)
- FLJ42627 (uncharacterized LOC645644)
- RETREG2 (reticulophagy regulator family member 2)
- CADM1 (cell adhesion molecule 1)
- TRMT5 (tRNA methyltransferase 5)
- CDKN2D (cyclin dependent kinase inhibitor 2D)
- TSKU (tsukushi, small leucine rich proteoglycan)
- EVA1B (eva-1 homolog B)
- AASS (aminoadipate-semialdehyde synthase)
- PRB1 (proline rich protein BstNI subfamily 1)
- CCDC25 (coiled-coil domain containing 25)
- DSCR4 (Down syndrome critical region 4)
- AKT1 (AKT serine/threonine kinase 1)
- FADS3 (fatty acid desaturase 3)
- AP3D1 (adaptor related protein complex 3 subunit delta 1)
- DNAH17 (dynein axonemal heavy chain 17)
- APBB2 (amyloid beta precursor protein binding family B member 2)
